Organism: Homo sapiens
Source: Harmonizome dataset LINCS L1000 CMAP CRISPR Knockout Consensus Signatures
Set type: gene perturbation
Association: gene-gene associations by differential expression of gene A following perturbation of gene B
Measurement: gene expression by L1000 assay

Increased expression (250):
ABHD4, GNAS, ECM1, MEF2C, IFI27, CXCL14, HPGD, CLEC2B, ISG15, AKR1C3, IL32, NPTX2, AKR1B10, MX1, KRT17, CD200, XIC, GSTP1, GPX3, RARRES2, ADGRG2, IFI44L, USP18, OAS1, IFITM3,
GCNT3, KRT14, SIK1, TIMP3, IFITM1, CD69, SLC7A5, BSG, KRT6A, CRYAB, CD34, IFIT1, SPRR1B, INAVA, HSPB1, CASP10, PNMA2, FEZ1, KLK10, LGALS3BP, KRT16, S100A2, THBS2, MMP11, CTNND1,
TUFT1, MFAP5, SLC2A5, NR0B1, LPAR6, FGFBP1, IFIT3, MXRA5, CLTB, TSPAN13, ID3, C3, TNFSF10, PRUNE2, COL11A1, AKR1C2, NEDD9, TNIP1, HACD1, MX2, PIN1, NOTCH1, COL5A2, HLA-B, CCN2,
DCHS1, LMO3, SFN, TRIB3, AKR1C1, HOPX, DKK1, SLPI, NNMT, PLEKHM1, PACSIN2, RCAN2, MVP, CD74, SLC12A7, ARG2, PPP1R15A, TAGLN, SULT1C2, PIP5K1B, ABHD17A, KLF4, JUNB, DSG3, SLC2A1,
FXYD3, IFI35, CNPY3, CD55, CARHSP1, PLVAP, CEACAM7, KRT5, RSAD2, PRKD2, VPS72, DSP, GALNT14, DAPK1, TMEM176B, IFI6, SPINK2, AKR1B1, PMM2, TOX, FSTL3, MUC4, SERPINB2, CEBPA, SASH3,
SERPINB9, AMPH, DNTT, ARHGEF3, ACTB, FAM30A, EFNA1, SPINK1, OLFML3, WARS1, EIF1, COL5A1, UPP1, KRT18, CCL20, IRF7, LIMA1, SPRR1A, MN1, GJA1, UBE2M, SST, GET3, ANGPT1, TCTA,
MOXD1, ALDH3A2, SERPINH1, RHCG, MEN1, BHMT2, PGF, ACTN4, PCSK1N, ZMAT3, STUB1, LGALS9, ETHE1, PIEZO2, RAB11FIP1, SCEL, AHCYL2, MYH10, PKP1, PRMT1, BST2, FKBP11, ACKR3, TUBA4A, OAS3,
HOXB2, SDC1, KLK11, RAMP1, MAL, ATF4, IFI44, IFI16, P3H2, SLC16A1, PLD3, MIA, FBXW7, AMH, HSPA1A, CAV1, FXYD6, TNNC1, RBCK1, SLC47A1, TSPAN7, GYPC, RPS6KA1, GNA15, CDA,
ASPN, CCK, ETFB, RABAC1, PDZD2, CSF1R, PARP12, STAB1, TAX1BP3, INA, RANBP9, IFITM2, BGN, PLA2G2A, TCF4, SNHG14, HLA-DRB1, NRCAM, DKK2, UXT, TRIM16, FABP7, NUAK1, BCHE, AQP3,
UBE2S, CHP1, ABHD6, TMEM259, CD53, HERC6, RBM42, TLE5, ITGA6, PEX2, LAT2, PDGFD, RHOH, LOXL1, ADAM10, AURKB, FGF9, RNASET2, EPYC, VSIG4, HOXB7, ITM2C, GSTA4, HSPB8, COX5B

Decreased expression (250):
LTBP1, IL7R, TSPYL5, SFRP1, CRISP3, GNG11, NTRK2, CLU, ALCAM, MS4A3, LTF, SORL1, NOTCH2, TMEM158, CSGALNACT1, EREG, PIP, ZBTB18, SLC24A3, TNC, GREB1, PBX1, DHCR24, ABCC4, LRIG1,
EPCAM, CHI3L1, AGR2, PTPRN2, PF4, PRKAR2B, NBPF10, PLA2G7, ARPP19, NR2F1, TFF3, CLC, XPNPEP1, THAP11, SLC22A4, RPS4Y1, SRGN, DEPTOR, SOX9, MNDA, FGF13, FBXO21, S100A12, CPA3, PACSIN3,
CACNA1D, MYBL1, GUCY2C, TRPS1, GAPDH, FAM171A1, DEFA4, TBL1X, FBP1, ARHGAP6, NFIB, NOTCH2NLA, SCGB2A2, NAV2, KAT6B, SAT1, MYB, NEBL, SLC5A6, AGTR1, TSPAN5, DRC9, AUTS2, NUSAP1, KCNJ2,
NTS, TARDBP, KRT23, LONP2, PTP4A2, SHTN1, SQLE, MPO, ADD3, TBX3, ANK2, XK, STC1, VEGFA, TARP, MARCKSL1, OAT, FCN1, TM4SF1, DLG5, NIBAN1, KCTD3, ADAM9, HMGB2, TMEM231,
PPP3CA, MMP12, MAD2L1, CPS1, LPAR1, MMD, LGR5, PPBP, CCNE2, CYBB, SLC25A37, KDM5A, ELF5, LYN, PDZD8, ARL4A, MACROD1, NEK2, ARG1, TOX3, THBD, SSX2IP, KYNU, SCD5, GPD1L,
TMT1A, AGO2, WWOX, CSF2RB, CYP1B1, LY75, LRP8, IKBKE, MAGEA3, CETN2, SOBP, CYP51A1, TFF1, F5, PRR7, PBK, CCL19, MMP9, MAP3K5, SORD, SAP30, SLC25A15, GMPR, DHDDS, RNASE2,
SETD6, CYP2E1, CFD, TIMP1, PIK3CB, ACP3, OGFRL1, PRPS2, SHOX2, CDC42, PCDH9, USP46, ALDH2, CSPP1, GTPBP8, ACTR3B, RPA3, ECT2, PLEK, IL13RA1, NIPSNAP2, SLC16A6, CD44, ELOVL6, WT1,
CLDN8, DBF4, ECPAS, AZGP1, DPYSL3, TBC1D9, CD9, TASP1, ENPP1, ADAMDEC1, PCLAF, PMP22, HNRNPA1, RARRES1, RAP2A, CEP170, TOMM34, DAXX, INSIG1, HSD11B1, PRKCA, AREG, TOB1, SPA17, ALDOB,
UGT2B28, ACOX2, SPAG1, BICC1, INPP5A, ZBTB16, FOXC1, UBR7, FIS1, GREM1, LEPR, PRRG1, TMEM254, G0S2, RRM2, STEAP3, THAP9-AS1, PDZRN3, NUCKS1, LANCL1, MFSD1, IRS1, ASB13, TNIK, CPB1,
HNRNPR, GATM, MAOB, OLFM4, NME5, RETN, RGS10, EPHX2, ARHGAP22, LXN, COL4A5, SETBP1, ADO, UST, RASA4, MT1X, S100P, HAT1, ELAPOR1, TFRC, MLEC, SRPK1, TMEM63A, NACC2, AK4

Set: GLYATL2
glycine-N-acyltransferase like 2 (NCBI Entrez Gene Database, 219970)
Link: https://ncbi.nlm.nih.gov/gene/219970
